Organism: Homo sapiens
Source: Enrichr library LINCS L1000 Chem Pert Consensus Sigs
Set type: genes differentially expressed after treatment with a drug or compound
Resource: https://maayanlab.cloud/sigcom-lincs/#/Download

Up-regulated or higher (245):
ACSL1, ADARB1, ADI1, ADM, AFF1, AFP, AHSP, AKR7A2, ALOX5, ANXA3, APLP2, APOBEC3B, AQP3, ARG2, ARNT2, ATP9A, AXIN1, AZGP1, BAZ2B, BCL11B, BEX3, BEX4, BID, BIK, CADM1,
CAMK2N1, CARMIL1, CARTPT, CASP10, CCNB2, CCNF, CD36, CDC20, CDS1, CEBPB, CELSR2, CENPF, CFB, CHGB, CHI3L2, CHMP6, CITED2, CKB, CLDN3, CLDN8, CLEC2B, CNIH4, COBLL1, COL4A5, CPB1,
CPE, CRABP1, CSGALNACT1, CTSH, CXCL9, CYREN, DCT, DDX42, DEGS1, DGKA, DHCR24, DHCR7, DKK1, DLK1, DNAJC12, EPB41L4B, EPCAM, ESRP1, ESRP2, EXPH5, F5, FADS2, FAM13A, FCMR, FGG,
FOXA1, FOXM1, FXYD3, FYB1, G3BP2, GAL, GALNT3, GDF15, GNAS, GPRC5A, GRB7, GSE1, HAT1, HBB, HBD, HMBS, HMGCS1, HMMR, HNMT, HOMER3, ID1, ID4, IFT57, IKBKE, IL32,
IMPA2, INPP5A, ITGB2, JADE2, JCHAIN, KCNK3, KCNN2, KCNS3, KDM3A, KIF20A, KIF22, KLK2, KLK3, KRT15, KRT17, KRT18, KRT19, KRT23, KRT7, KYNU, LAMA5, LBH, LCN2, LDLRAP1, LEF1,
LGALS2, LIMCH1, LMO2, LMO3, LPAR6, LPCAT1, LSM5, LSM8, LSS, LTF, LUM, LXN, LYZ, MAF, MAGEA12, MAGEA3, MAGEA6, MAP3K5, MAP7, MARCKSL1, MAST2, MB, METTL9, MICAL2, MLLT11,
MMP11, MMP7, MOCOS, MSMB, MYD88, NEFH, NELFCD, NELL2, NKX3-1, NUSAP1, NVL, PBX3, PCSK1, PDGFC, PDZK1IP1, PHF10, PHKA1, PIEZO1, PIK3CB, PIP, PITPNC1, PKP1, PLIN2, PLK1, PMEPA1,
POU2AF1, PPL, PPM1H, PPP3CA, PRC1, PRKAR2B, PRKCA, PRR15L, QPCT, QPRT, RAB25, RAD51C, RFX5, RIN2, RNASET2, RND3, ROBO1, RREB1, S100A8, S100A9, S100P, SCUBE2, SERPINA1, SEZ6L2, SFRP1,
SIRT3, SLC22A4, SLC25A37, SLC39A4, SMARCA1, SOBP, SORD, SOX9, SPARC, SPOCK1, SPON2, SPR, SSX1, ST6GAL1, STUB1, SVIL, TACSTD2, TARP, TAX1BP3, TBC1D4, TBX3, TESK1, TFAP2C, TFDP2, TGFB1,
TGFBI, TM4SF1, TM7SF2, TMEM158, TMEM45A, TNFRSF21, TOX3, TRAPPC4, TRIM24, TRIM29, TRPS1, TSPYL5, TXNDC9, UBE2E3, UCP2, VAMP8, VCAN, ZC3HAV1, ZNF217, ZNF512B

Down-regulated or lower (245):
ABCB1, ABCC5, ABCG2, ACKR3, ADH1A, ADH1B, ADH1C, ADIRF, AKAP12, AKR1B10, ALDH3A1, ALDOB, ANKRD10, ANO1, AOC1, AOPEP, AP5M1, AQP1, AREG, ATF4, ATP10B, ATP1A2, ATP1B3, B4GALT6, BAALC,
BATF3, BCAT1, BCHE, BLNK, BTG1, BTG3, C9, CAMLG, CANT1, CAPN6, CASP2, CCND2, CD200, CD34, CDH19, CDKN2A, CDO1, CELF2, CGRRF1, CHAC1, CHI3L1, CHRDL1, CIAO3, CLDND1, CLIC5,
CLIP3, CLU, CNIH1, COL14A1, COMP, COPA, CSRP2, CST3, CTH, CYCS, CYFIP1, CYP2C18, CYP2C8, CYP2C9, CYP2E1, CYP2J2, DACT1, DCX, DDX3Y, DIPK1A, DMD, DNAJB9, DPYS, DSE, DUSP2,
E2F2, ECM1, EDN3, EFNB2, EIF2S3, EMP1, ENPEP, ENPP2, EPHB3, ESR1, ETNK1, ETNPPL, F13B, F2RL1, FABP1, FBN2, FCGRT, FGFR1, FHL1, FMO3, FRMD4B, FXYD6, GAB2, GAD1, GAP43,
GAPDH, GATA6, GATM, GC, GGH, GMFB, GOT1, GSAP, GSDMB, HACL2, HAMP, HCFC2, HEATR1, HEY2, HILPDA, HIP1, HLA-DPB1, HMGCS2, HNRNPL, HOPX, HOXB6, HOXB7, HPGD, HSPB8, HTRA1,
IDH3A, IFI27, IFI6, IGFBP2, IL17RB, IL18R1, IQGAP2, ISCA1, ITGA10, ITM2C, JAM2, JMJD6, KHDRBS3, KLF2, KLF6, KLK10, KRT13, LGALS3, LGALS4, LPL, LYPLA1, MAB21L2, MAMLD1, MATN2, MECOM,
MEOX2, MGST3, MICAL3, MKKS, MPPED2, MUC2, NAT1, NECTIN3, NPR3, NR3C1, NT5E, P2RY14, PBLD, PCK1, PDE4DIP, PELI2, PGAM1, PHLDA1, PIK3R1, PIPOX, PKP2, PLA2G2A, PLCB3, PLS3, PNMA2,
POLR2I, POSTN, PRR5L, PSAT1, PTGDS, PTN, PTPRD, PTPRE, PUF60, RAB14, RABAC1, RABGAP1, RAMP1, RBKS, REG1A, RGS1, RHCG, RUBCNL, RUNDC3B, SCG2, SCGB1D2, SCGB2A1, SCRG1, SDS, SERPINB1,
SFRP4, SGCB, SLC1A4, SLC38A1, SLC6A1, SLC7A1, SMAD2, SNAP25, SORBS1, SOX17, SPARCL1, SPIN1, SPINK2, SPON1, SPRY2, SSR3, SYNDIG1, SYT11, TANK, TFF3, THBS4, TIMM9, TIMP3, TIPRL, TMEM176A,
TMEM176B, TMEM260, TMEM47, TMOD3, TOX, TPM2, TSC22D3, TSPAN7, TTC28, TUBB2A, TUBB2B, TUBB6, UCHL1, UGCG, UGT2A3, UGT2B4, VAV3, VDAC1, XYLT1, ZEB2

Gene list: Bendamustine
